Organism: Homo sapiens
Source: CM4AI KOLF21J CRISPRi Gene Perturbation Atlas, Harmonizome

Up-regulated genes (256):
TEX38, APOBEC3A, OR52I2, ZNF274, SDR9C7, UGT2A1, PTTG2, RNF148, POPDC2, CCDC197, ZNF525, B3GLCT, SLC25A33, SOX1, CTXN2, UROC1, RAPSN, KIAA1586, PCDH10, OLIG2, NEUROD1, SLC26A1, TGM6, RAG2, CCR3,
ERVV-1, CBLN4, CYP24A1, ZNF483, TTLL10, DAO, TNFRSF9, ENPP3, PDCL2, IL5RA, AMIGO2, ENTPD3, NOP14, PYM1, CYP2D6, ZNF705D, MAPKBP1, CXCR5, PIN4, MAGEA4, CEBPE, ALOX5AP, ACSM2A, CLVS2, RPEL1,
GPR151, SMCO1, ART1, UNC45B, OR14A2, TEKT2, GSTO2, GFRA1, NAV1, RPA1, GFAP, DNASE2B, CA5A, COX7A1, DCAF12L2, OVGP1, XDH, MEIS1, HOXD1, UGT8, NACA2, OVOL1, ADRB3, PAX7, GBP4,
PKN3, CENPH, PDCD1LG2, EMCN, CRH, TTC16, PSMD14, SERBP1, ANGPTL6, VPS52, ASIC3, CD80, NLRP5, VSIR, EDDM3B, BPIFC, TESPA1, CAV2, FUT5, MLC1, LY6H, NUTM2B, RIOX1, GLI3, ZNF677,
HTR3E, EPB41L3, STAP1, ADH1C, LRRFIP2, OR56B1, C1orf232, WDFY4, ZC3H12D, SLC39A12, POLK, IL23R, DNAJB13, NPPA, LIX1, LCN12, CFAP20DC, BUD23, NPIPB8, C13orf46, PAX8, THSD8, RNASE6, SEPTIN12, G6PC2,
TSSK4, LRIG1, SASH3, GMEB1, DTHD1, POTEI, CDK5R2, ITGAL, DUSP12, TRIM74, COL19A1, HHIPL1, CCNT1, RSAD2, STMND1, KCNJ4, CHIC1, WDR87, ANXA13, TLR8, ROPN1B, CHRFAM7A, ANKRD30B, SHE, SPDYE17,
KIF4B, SLC2A5, APBB1IP, GRM1, APLNR, DMTN, APOBEC4, PCP2, OR4D9, HACL1, NOC4L, ZNF205, CSPP1, DNAH10, SUMO4, CLN6, CYP4B1, ELANE, SLC6A1, LRRC72, GATA5, ADAD2, TG, AREG, ADRB1,
CLEC16A, CHN2, GJA10, NCAPD2, THSD1, RAX, MLN, DAW1, TEX53, SLC2A2, DRC3, LOC124900192, SNX19, DGCR6, GPR21, IL1B, FMOD, CCR8, RBM12B, SRSF12, HP1BP3, ACHE, ADRA1B, HEATR9, IP6K2,
KLK5, POF1B, ADAMTSL5, MAPK8IP2, CNR2, MAGEB17, AQP8, STIM2, ALG12, NLRP3, SPMIP7, SLC17A6, CDK5RAP2, DDR2, LOC124903233, POU4F2, RUBCN, PIP, TMEM35B, CD160, AVP, TRPM5, GP5, ZNF750, PCDHA3,
CFAP97D2, ITGA1, XCR1, GPR52, SPHKAP, RPP38, LRRC37B, TMC8, ARHGAP36, H2BC3, ZNF366, NUTM2D, MYF6, TMEM132B, GSTT2B, ERBIN, HNF1A, ZSWIM2, SRGN, CYBB, CEP295NL, PRPF8, SCRT1, PIGC, WNT8B,
DNAJC6, HLA-DOA, MUC5B, BORCS8, ZBTB1, HTR4

Silenced gene: YIF1B
